Gene set: CRCGN014_HEPG2_24H:D11
Species: Homo sapiens
Database: Harmonizome dataset Carcinogenome Chemical Perturbation Carcinogenicity Signatures
Description: phenol 38.8 um perturbation at 24 h in HEPG2 (Carcinogenome)
Set type: small molecule perturbation
Association: gene-small molecule perturbation associations by differential expression of gene following small molecule perturbation
Measurement: gene expression by L1000 assay

Increased expression (1000):
MSRA, RELB, PRAF2, MMP2, CBR3, LOXL1, OXCT1, CXCL2, TGFB3, EML3, CCL2, ADRB2, MLLT11, GNAI1, SLC25A13, RPL39L, ST3GAL5, CAPN1, SQOR, PTK2B, HOXA10, MAMLD1, SH3BP5, PARP1, IL1B,
PIH1D1, CBR1, ETV1, GHR, MOK, LCN2, P4HTM, ADGRE5, NFKB2, SIGLEC15, GATA3, BTK, CASK, LIMD2, CDK5R1, NFKBIE, ANO10, ETS1, PTPN6, KCNAB3, KIT, HERC6, MYLK, LPAR2, POLD4,
CDKN2A, DNM1, EDN1, CCDC177, ROM1, IBSP, STX1A, INSIG1, RUSC2, DEPDC5, DDR1, HLA-DMA, COL4A1, C2CD2, RAC2, USP19, DYRK1B, ADPRH, KCNC4, ANO1, PLP2, GABRD, BCL2, MUC1, CSK,
TBKBP1, ITFG1, FGD6, KCNA10, RPP38, KCNJ15, KCNK1, AQP6, PRKAG2, NFATC4, SGCB, ARMCX4, NTM, OSBPL7, HSD11B2, FGF7, KRT34, TRIM66, PGRMC1, ZNF343, CYP2R1, TMEM101, TRAPPC14, FOS, AQP7,
TERT, FCRLB, SOX2, CD37, SAMD9, GMIP, CARMIL1, ABCC5, SNAI1, ANKFY1, SLC6A7, CCDC92, PIK3R3, UCP3, KLHL22, RBPJL, PRND, GABRA1, EVC, NDST3, GRK1, CHRNB1, GPR68, ZNF221, IGF1,
DHX29, PLXNB1, LRRC15, ALX3, POU2F2, SLC22A13, COL10A1, SLC2A6, BORCS6, KRT83, GALNT14, TMEM223, NMU, NPY4R2, PAX8, POM121L2, RASSF9, OAS2, DFFB, CRX, CPNE7, CLDN14, KCNH4, OSGEPL1, PHKA1,
RNASEL, CARD14, SLC49A3, CBL, LIPE, CCDC134, FKBP6, NKX2-5, UNC93B1, EMC10, OMD, NPFF, TRHR, CRYGA, KIF5C, CLCNKA, CCIN, CHD3, DGKI, HSFX2, COMP, ZC2HC1C, INTS5, ANKRD2, KRTAP1-1,
ALS2CL, UCN, PRRG2, BUB1B-PAK6, PROP1, STIMATE, ZNF646, GOLGA6B, FAT2, ADAM30, SULF1, HSPB2, ESR2, SH2B2, FAT4, ARVCF, CLCN1, SLC16A6, STAT2, CYTH3, DDX10, PRKCG, TRPM6, SAA2, SIPA1L3,
TNIP1, FFAR2, NHLH1, PLCH2, ADGRF1, PHF13, PARD6A, HRH2, CLBA1, NRIP2, GJA9, AKAP5, ADAM20, CRH, PPP1R13B, PRKCH, CIITA, SHOX, TUBA3C, TOM1L2, S1PR2, CYP11B2, ADAMTS7, SLC16A5, PDE11A,
SLC2A11, H2BC21, SUGCT, MEPCE, CCDC57, ACR, RAPGEF1, NHLH2, PPP1R2C, TERF2, CCDC71, PDCD1, NR3C1, FOXN1, REM1, CLCNKB, EMX1, PTGES, SPTLC2, NFATC1, TEX13B, LOC124906280, CATSPERG, B4GALNT1, ZBP1,
PRICKLE3, COL5A2, TNFRSF13B, UNC5B, FOXE3, CD79B, RFX1, DDX51, IQSEC2, CTBP2, TBL1Y, ANKRD7, PIGB, KRT37, INPP4B, VDR, KCTD17, ORAI2, IKZF4, RFX3, PLIN1, MRLN, SIRT4, SATB1, CACNG2,
GRIN2B, LSR, PCDHA10, LOC124903372, TAF1, ABCB8, LRFN3, EVX1, TAF7L, KCNJ1, NKAIN1, PRUNE1, SNCB, SLC34A1, COL8A1, PFKFB4, AMN, TRIM38, P4HA2, SH2B1, PARD6B, TAS2R4, CD180, CASR, HTR2B,
ZNF589, COL11A1, CDH15, PEX12, PNMA3, KLHL9, DGKB, NEUROD4, TP73, ELAC1, SPTBN2, ZNF804A, SPATA31A3, IQSEC3, TRANK1, TAC4, ADAMTSL2, AGAP2, ADRA2B, OR1A2, ZBTB44, TRPM4, GIPR, ANKH, WNT3,
PTP4A3, CASS4, BCO1, NEUROD6, ASPN, LEP, FMNL1, KAZALD1, BSN, AANAT, PRDM8, KRTAP2-3, GPR162, ATP2A3, TESMIN, ADRA2C, LYL1, TNFSF15, KRT33A, BEST2, THBS4, TIAM1, KLRC1, SSX2IP, BLNK,
DTX2, EMILIN1, ZBTB7B, LRRC32, PLSCR2, PRKACG, PKDREJ, SKIL, CNPY4, APBB3, ARHGAP4, NTSR1, MILR1, MNMIP1, RNASE12, SLC19A3, POLM, SMC4, NPBWR2, ZNF225, LINC02210-CRHR1, IKBKB, GPR132, SV2B, CNOT4,
GBX1, SCRN3, NPHS1, RPS6KA4, HPCAL4, CABP5, F2R, SEMA6C, EGF, CCN4, GUCA1B, JUP, OR3A2, TOPORS, S1PR4, PPIL6, JAK3, COL14A1, ENTPD4, FBXL8, NEUROD2, PEDS1, TREH, VPREB3, PRDM5,
CYP2A13, CFAP410, TAAR2, ZCWPW1, ADAM21, PSORS1C1, TBC1D17, SMPD1, UGT8, B3GAT3, TEX13A, CPLX3, SHCBP1L, TEF, PCNT, LRRC17, URB1, INPP5J, RIGI, ARPIN-AP3S2, BMP1, KRT85, MS4A1, HEMK2, TPSD1,
NLK, RABEP2, SLC17A7, GPX5, GABRR1, TRAPPC6A, PAF1, F8, ARHGEF1, NEIL1, SYNGR3, DCX, KCNQ4, ST8SIA5, GRM1, MZF1, PYGO1, SNAPC2, FOXH1, PDE1A, IRAK4, RAX, BACE1, LRRN2, RWDD2B,
SYN1, FUT2, ESRRA, PGBD5, MC3R, FAM53B, TBX6, MAGI2, UNC5C, CBFA2T2, ASH1L, GPR25, PAPOLG, RGS18, PLAAT2, LIG4, MORN1, MAP3K12, SLC5A2, TNFSF8, CXCR5, SLIT2, PRKX, ZBTB35, GULP1,
STEAP1, IL24, SHANK1, ADGRD2, NAV3, ELAVL3, IFT56, KRT31, KCND1, MRM1, PLD2, SSX3, CHRM2, IL1RAPL1, CDH11, MECOM, PTPRS, RNF32, DNAAF8, IL12A, MMP24, MOGAT3, IGHMBP2, DOK3, SLC12A5,
HAPLN2, RSPH6A, IL36A, MMP26, COPZ2, UMOD, FBXO41, PDGFRB, TSSK1B, ERCC6, NR3C2, CPA4, SYCP1, IQCC, CCT8L2, CAMKV, CSNK1G1, SMAGP, SBNO2, DUX4, DDX4, PLXDC2, TULP1, HSPB7, TMEM80,
WBP1L, FAABTP, MROH7, KLHL1, C5AR2, TRPC7, FUT7, SLC26A1, MMP25, AJAP1, HOOK2, AMHR2, GJA8, ABCB6, DOCK5, COL4A4, KIR3DL2, PML, FOXP3, TCEANC2, SLC22A14, GFM1, NEUROG3, PSPN, PRLH,
AP4M1, IL21, SPIN2A, PKN1, HOXC8, LHX1, PDE5A, CYFIP2, ZNF132, CCDC186, SSX5, DEPTOR, KDM6A, BBS10, KL, VENTX, ELMO1, OR2B6, ZBTB5, GRK4, GHSR, HLA-DOA, CHRNB2, OSGIN1, KLK15,
CDC42EP2, TMEM151B, AFF2, TNR, TFDP3, GDAP1L1, AMDHD2, JPH2, KCNAB1, CD1C, ZNF423, FRMPD4, MBNL2, CNTN1, PORCN, RCN3, SLC1A6, CA12, LTB, NLRP1, ITGB3, PLEKHG5, SLC6A5, ABCD1, SNAPC1,
TNFAIP1, PCDHGA11, INSL5, MFAP5, KCNV2, MAGEC1, CABP2, RRP1B, DUSP28, FFAR1, ROS1, CHRND, CACNA1C, GPR137, EPHA5, ADCY10, SYNPO2, ATP6V1G2, PFKL, SEMA7A, OXCT2, ACAD10, SLC8B1, PCDHGA9, CSRNP3,
FKRP, ITGB8, FOLR3, CBFA2T3, KCNJ9, GTF2E2, NAGLU, HHAT, GFRA2, GALNT8, AKAP7, FBXW10B, HTR1E, THSD7A, FOXL1, DMTF1, SIPA1, MDM4, CAPN11, GFPT2, PIWIL2, MMP11, PLAU, RETREG1, MAP4K2,
H2BC12, CNTLN, CETN1, PRAMEF13, AIPL1, VILL, MMP19, MEF2B, ULK1, ADCYAP1, PHLDB1, GPR173, PPARG, P2RX6, HOXD3, CEP41, LRFN4, COL4A3, TUBA8, CLMN, TAF6L, BBS7, CATSPER2, APBB1, EHD1,
BICC1, HLCS, GPR27, HSPG2, KCNC1, AGPAT3, ST3GAL2, TCP11, CHRM5, TRIM11, LAGE3, SYT1, BTBD8, CAVIN3, ASIC4, LOC107985101, COQ8B, TEX15, FGF16, PLA2R1, PLK3, TBCEL, TCF15, ADAM8, KISS1,
TEC, CATSPERB, MMP17, BFSP1, FAAP24, ZNF154, ADM2, PLPPR4, GDF2, CHD6, CRKL, SNTG2, TACR3, MYO16, JCAD, MYO5C, IL6, SPTBN4, DNAJB5, COL6A1, GABRA6, LUM, ACBD4, MAPKAPK3, MS4A2,
MFAP4, NUDT13, RPGRIP1L, COL6A3, DEFB126, SEMA6B, MAP3K13, GUCY2F, MLLT1, CNGB1, DOK1, KDM4D, WNT7B, EPM2AIP1, C2CD2L, KRTAP1-3, GRIN2C, SLC16A7, GPR17, ZKSCAN7, S1PR5, FPGS, RGPD1, KCNA4, TP53TG5,
NPHS2, OR3A1, ALX4, LATS1, STK11, TBC1D22B, IL1R1, ZSWIM8, AGPAT4, SNAP25, KIF24, TNRC6B, CHRD, GPR45, CCDC85B, OTUB2, LIN37, KDM5A, TRH, OR1A1, NPTXR, ZBTB6, ADAMTS6, MAGEB3, OPCML,
EFNB1, GABRQ, CNKSR2, CTF1, PDE9A, GJC2, TLE6, PAPPA, NOL10, INSL4, EMSY, PRKN, ALG12, PRSS50, SIRT3, TCF7L2, RBMXL2, SCN1B, SCNN1A, GLI3, EFNA2, MCHR1, ZNHIT2, GRIK5, MAP6D1,
SVEP1, CFAP46, SLC28A2, HS3ST3B1, CHRNA10, SLC30A4, TRO, IFNW1, NALF2, GRWD1, MFAP3, MYH13, ASIC1, ZAP70, ODAD2, ZNF688, PRRX1, PGAM2, BIK, CCNK, PCDHB1, OR11A1, MXRA8, LOC100996750, IGFALS,
CDH20, AKAP10, HTR3B, GRIN2D, KRT36, OCM2, KRT33B, PDHA2, PAX4, ANKMY1, PTGS2, TUT1, AGRP, H4C7, RNF14, GCNT4, MAPK8IP3, DCUN1D2, THBS3, MYOZ3, ZNG1A, CCKAR, IRF5, ZNF276, P2RX3,
HTR5A, ADAM29, IL3RA, TKTL1, SAMD4B, TNF, TACR2, TBX4, TM7SF2, NDUFAF5, ADAM7, IZUMO4, CCNJL, B3GALT5, RBP3, TRAPPC10, PHTF2, CCDC121, CABP1, CIC, MGAM2, ASIC3, TEP1, AEBP1, KIF26B,
PFKFB1, OR5I1, PLCH1, PGK2, MST1R, EMCN, PRAMEF26, SRCAP, CIAO3, ST20-MTHFS, GABBR2, RAPGEF4, CYTH4, POMT2, SLC50A1, PAX7, FUZ, EDNRA, TSC22D3, HAVCR1, PIP4K2B, MYT1L, KLK1, SOX30, GJD3,
ADIRF, CRB1, KAT6B, GJB5, PAPPA2, DNTT, FCAR, LMTK2, STMN4, BDKRB2, SYNGR4, EEF1AKMT4-ECE2, SYNE3, GPD1, MXRA5, OR1D2, KLRC4, NTN1, KRT6A, KDM6B, SYNE1, NFKBIL1, ZKSCAN3, RIN2, THBS2,
CABYR, ABCC9, TET3, CA3, AGBL2, GRIK4, SLC12A9, LRCH4, GPX7, PTER, THNSL1, NID2, NMNAT2, FBXO38, MINDY1, ACACB, CHMP1B, CCNE2, NIPAL3, CPT1A, FST, CRK, ZNF862, SPANXA1, GUCY1A2,
NECTIN1, OR1G1, AOPEP, GRIK3, CDADC1, CEACAM4, LCN1, NR2E3, SLC26A4, GPR161, SLC35F6, YIF1B, NPY1R, CA5B, MC2R, OR2F2, SHISAL1, RASA3, NKX6-1, DNAH2, RNF122, SLC16A4, ZPBP, UBE2G2, ZNF821,
NOD1, ST7L, ASB1, PLN, BAZ2B, EPHB2, ZNF205, DUSP21, MAPRE3, CLEC4E, TRIM49D2, TSSK2, PCDHA2, RNPEPL1, VTCN1, CROCC, RAB3A, UNC119, PDE1C, ACSBG2, MTA2, PLCG2, CMKLR1, ZNF362, RPS6KA6

Decreased expression (1000):
ITGAE ZW10 MRPS2 TMEM50A PPP2R3C ENOPH1 PUF60 C2CD5 WASHC5 DSG2 LPGAT1 FBXL12 AGL DFFA GTPBP8 TCFL5 SKIC2 CPSF4 AKR7A2 BLMH RPIA CDC25B NLRP2B CHMP4B MRTO4
PTPN1 NFKBIA TIMM9 CCDC86 BLCAP DNAJA3 FOSL1 STK25 PLCB3 MRPS16 IFRD2 WASF3 PMM2 RFC2 SLC5A6 SACM1L RNASE7 DTYMK PIK3R4 DPH2 NUP85 SLC25A32 ARFIP2 TCEAL4 BMS1
GTF2A2 SNRPC NEMF NUP54 EZH2 EXOSC8 TOPBP1 CCNH TXNL4B TATDN2 KHDC4 AHCTF1 AKAP8 CALM3 BYSL CMC2 UFM1 PCNP TOMM70 TRAPPC3 ISOC1 CTSL YARS1 GALE PSMB10
PCCB KDM3A NUDC CDC20 DYNLT3 CNDP2 NISCH PGAM4 LRPAP1 SAE1 GABPB1 NOL11 BNIP3L DHX15 FN3KRP ZC3H7A GOLT1B ICE1 DEXI TARBP1 HSPA5 MDN1 CRELD2 ABCE1 ADI1
HMG20B PLOD1 LBR KIF2C ENY2 NIT1 BPHL CLPX INHBE PGM1 HSPB1 STUB1 TM9SF3 ANAPC1 AURKB PSMD3 TCEA2 HAT1 SNRPA1 DDX1 NUCKS1 DECR1 NAP1L4 FAT1 NDUFAF4
CDKN1B ANXA7 ZBTB11 APOC1 PPIH ABCF3 LSM6 CDC50A PCID2 PCBD1 VKORC1 TNFRSF21 TES CAB39 ASCC3 CEBPA PNN GNAI2 PEG10 MYDGF EMC2 IQCB1 CEBPB PMPCA TFPT
GCC2 DDX47 TUBB2A CCT6A LRRC47 DHRS7 FNBP4 KDELR2 SDF2L1 RNMT VTA1 CKAP5 TMEM109 SLC7A5 FABP5 ZNF593 ZCCHC8 PMM1 XRCC6 ERO1A DNM1L ZFAND1 PSMC6 MYC ILKAP
TENT4A C1QB IST1 VCPKMT SCRIB PARP2 MRPS7 NAE1 FOXM1 PHKB CCNB1 ERC2 SRP54 MAGOHB CDC73 NUP153 IMPA1 TNPO1 SEC61G EIF2D ACAA1 SFT2D2 SF3A3 CETN3 MAD2L1BP
SUCO SESN1 BUB1B CRYZ SF3A1 PSMG1 HDAC2 RPS6KA1 PSMA3 NCAPD2 NCK2 PSMF1 SEC16A MTCH1 SNX6 PPP1R8 PIPOX IBTK WAPL SAMM50 DCTD KIF14 ANAPC10 CAPZB BSDC1
HSPE1 CDCA8 TRIB3 SUMF2 CAP1 ELOVL2 PBX3 MTDH KDM1A PPIE SMPD4 ABT1 KANSL1 RAD21 TRAP1 GRN PDS5A SMC3 SLC35B1 LAPTM4A SLC39A14 UTP18 GRPEL1 FAH CSE1L
EDF1 SEH1L PNPO ADSL GLOD4 CKS1B GMPPA PSMD2 U2SURP IKZF5 SNRNP25 FBXO7 FXN PDXDC1 HSD17B10 PYROXD1 PFDN2 CARS2 ACSL3 ARFGAP3 STX4 MALT1 CDK7 COPS4 PON3
CASC3 USP39 SLC39A1 UCK2 AAMP P4HA1 MTMR6 BATF3 BTBD1 HYAL2 HEATR1 SAP30BP SCFD1 CLTC RLF PRPF19 BCKDK SMARCD2 ETV5 NELFB ENTPD6 MEAF6 PEF1 MAGED4B INTS13
COG2 EXOSC10 TUBB4B XPO4 RNPS1 TXNDC5 NME1 TTK CTTN HEATR3 C1QA G3BP1 PRP4K GAMT VAT1 CHD1 RTCB TMED1 TRIB1 HDLBP SYNCRIP LRRC40 PSMD10 PRDX4 PSMD12
KIFBP CHCHD7 PUS7 PDZD2 CCNC SEC61A1 WDR12 CIAO2B POLR1D TTC27 UGDH RPP30 AIMP1 HNRNPDL NT5DC2 NECAP2 NPLOC4 RWDD3 ANKS1A OXTR GUK1 SEC13 TAF11 TOP2A CTSH
EIF4E2 DDIT4 LSM5 UBE2K PLK1 ASCC2 PIMREG TIMM23 HAUS7 TMSB4X IDH1 SEC24C TAC1 PIP5K1B SEC24B TOMM40 MTRR HDAC1 HADH GID8 B4GALT3 TWF2 CYB5R3 FAF1 HNRNPH3
SUB1 SLAMF1 GMEB2 HYOU1 PRRC1 SRMS CCT3 APOB NAA16 CD55 STIP1 PTCD3 POP7 RPS4Y1 GORASP2 POLR2F QTRT1 DAG1 LYZ HAX1 TCTN1 HDAC3 NDUFA9 GNL3 BRIX1
CMTR1 CORO1C ETFB PPP1R3C C5 NDUFS5 RABEPK SEC61B UBL5 MTO1 ST13 USO1 PRPF31 RBM15 EIF4G1 SLC2A4RG CCNA2 FCER1G PLIN2 CXCL9 NACC2 LGALS1 ATP1A4 BORA AP1G1
PCMT1 SEC63 ZFP36 SELENOW SNRPN YTHDF2 NCAPG2 REXO4 TUBG1 SPRY2 MTFR1 TRAPPC4 ATP7B INTS12 PLOD3 MCTS1 LGMN NENF TAF2 DNAJC5 POLR1A SEC31A JMJD6 PMF1-BGLAP NUP62
LIN7C MRPL23 SNRPD3 B4GALT5 RAD54L PPCS PPP1R26 ATF5 CGRRF1 PUS1 RBM7 CBFB WIPF2 SNX10 GLO1 USP1 UCHL5 CARM1 TMED5 SLC35A1 ZC3H11B CAPRIN2 DLK1 NSG1 TIMM13
GAR1 METTL22 VAPB EXOSC5 ICAM3 FIS1 LAMP2 OIP5 HOXA5 AKR1A1 DUSP14 EIF6 SNX4 WDR82 ALDH9A1 HSP90B1 CLPP MYBL2 MRPS10 COASY APOE PHIP GLRX SENP6 EMC8
DKC1 SRPRB TYROBP GFUS MLEC PSMB8 CDK5RAP1 WARS1 EIF2B5 PRPSAP1 YTHDF1 CD164 COL9A3 TIMM22 LUC7L2 RNPEP ELOC TFG AKT1 GNG7 APOA1 CCND3 ANGPTL8 SUCLG2 CENPM
LAMTOR5 COPG1 ZNHIT6 SSR1 SNX3 ELAVL1 KCMF1 PIK3C2A TTLL12 PPP2R5A BRD7 ARL6IP1 MRPL3 CCDC59 SCCPDH RAB7A MLC1 ORC6 HLA-G POLR2K UBN1 PITPNC1 TSPAN3 PRPF38B MRPL4
ENO1 CHEK1 DEK NFS1 NBPF19 NXT1 BNIP3 PACSIN3 SRSF7 ELOA MRPS18A RPL37A RANGRF TRIM39-RPP21 PAM16 PHB1 THUMPD2 FLOT1 SS18L2 MVP PECR SUV39H1 ATG101 MANF IPO5
ARFGEF2 NOLC1 NUP155 BTBD3 H1-4 POLR2E SPRY4 NCK1 TPGS2 SART3 SF3B5 XPO1 NUP93 SDHC UBE2A G3BP2 ANP32E TRIP10 FUBP3 EIF4ENIF1 PACSIN2 CENPX MRPL12 RNF114 PSMC3
CRY1 NHP2 MAP3K4 LAPTM4B TIPIN AK2 LAMTOR2 MED28 CHUK WDR43 TFB1M NDUFS6 PNO1 TTC38 ZNF263 MRPS35 NEDD8 RIOK2 TESC SPCS1 PGM3 PCM1 ANXA5 PPP2R5D RNF5
KRT23 ZNF432 CHD1L ARL2 CDCA3 LANCL2 KPNA3 PWP1 APH1A CCNB1IP1 DRAP1 STAU1 NOP14 TUBB2B MACROD1 TSPAN6 SKIC3 TMED9 SMIM7 PIGN SLC35F2 HJURP SLC25A36 AUNIP NBPF3
SEC24A NBPF10 NDUFA7 TXLNA CASP8AP2 ST6GALNAC2 TRAK2 CDK2 NOC3L PEBP1 RAD51AP1 VTN NCAPH SOX9 CHMP2B DLGAP5 LYRM4 ELL2 YME1L1 CDKN2AIP CRYBG1 PROS1 DYNC1H1 TTYH1 PAICS
SLC9B2 MYL9 BZW2 DPM1 MED27 PPP1R7 A2M TEAD4 SOAT2 PPIP5K2 YARS2 MORC2 USP48 HACD2 ATMIN TBCB FTH1 AK4 ATG4B LAP3 CUL4A SHMT2 CENPA KRT10 MZT2B
RIOK3 TM9SF2 FRS2 PTPRC ARMCX6 NELFE LAS1L RABGGTB ABI1 SARS1 DNAJC8 CPB2 WDR46 NDEL1 SMNDC1 MTTP TMEM39A PTPN12 PES1 EIF3B WBP11 CACYBP THOC2 PTTG1 MRM3
ABCD3 PRC1 GTPBP2 GGCT MZT2A PLA2G4A TBC1D31 RNF139 COPS5 RASSF1 MINPP1 COG7 EED IFRD1 CTNNAL1 EIF4H CH25H ARID4B PDIA6 GMFB MRPL58 COPS7A THOC7 MIURF SNRPA
TPD52L2 TMEM176A PAFAH1B3 HADHA SIVA1 MTMR12 MYCBP SPCS3 EEF1E1 PRR15L VPS35 RNF4 CPSF6 KIZ ATF6 ATAD2 IMP4 TMEM45A SDC3 CYFIP1 SRSF10 MRPL17 UQCRQ ILK SLC66A2
MRPS17 RNASE6 SUMO4 VPS54 SLC31A1 TMEM183A NAA15 CLUH RBM6 TIMM44 CUTA CEP192 DBNDD1 GADD45A PEX19 KLHDC3 CMPK1 RTN2 SLC39A6 CCT5 MRPL9 DMAC2 ATOX1 PDZD8 FAM193A
EIF4E H1-0 VTI1B PYGL ENO2 SRSF4 NQO2 PSME1 TIMM10B TMED7 ADAM9 TSEN2 ILF2 TFB2M LRPPRC TFAM PTDSS1 TRAPPC2L KLHL2 NPR2 BCAP31 NXN TBC1D8 CASP3 TP53BP1
MTERF3 HNRNPD ORC3 NAT10 APOA2 RTF2 TMED10 RPL22 RPS12 ITIH2 SERPINE2 PARG PSMD1 POLR2H AGFG1 POLA2 MPST BLM TOX3 RGPD2 HRAS ANKRD46 GBE1 RBFA IL22RA1
CPNE1 GAS2 VPS26A RAD23B NIPSNAP1 LONP1 ALDOC WBP2 IER2 EIF3J SNRPF HEXB CSNK1E NARS1 EMC6 DNAJC3 HLA-B APOC3 TXN2 PXMP2 SLC25A14 TMEM214 NETO2 HNRNPAB TPBG
UQCR10 PSPC1 RPUSD2 SNRNP40 ACP2 SREK1 ELOVL1 PRPF39 GCSH GLRX2 TPX2 CDC23 CNBP RRN3 EIF3E MED4 IGF2BP2 MCAT TOMM6 PTBP1 UBE2V2 HMGCL ARPC2 SMN2 MEA1
TCEAL2 RBM39 BIN3 TDG RYK MGST2 STMN1 MYO10 TMEM14A NOD2 MTHFD1 NCSTN MSRB1 AK6 HAGH VPS4B RPRD1A MRPL11 CARD9 GOLGA4 ITGB3BP ITGB2 TUBB6 DHPS PGRMC2
TGFBI ZMPSTE24 ABCA5 SMARCA5 ARFGAP2 NME4 ASXL1 GINS2 KIF18B DDTL FOXJ3 POGK APOOL NIT2 TPR YIF1A NUP133 CCL20 NUDT15 DNAAF5 CAPZA1 PARN CDC6 FGR LYPLA2
NOP53 NES NCOA4 CEP170B TIPRL ELOVL6 DPP4 NDUFAB1 WDR45B MGRN1 CORO1A ACTR10 NANS SPON2 MCFD2 UBA5 POLR2B PAEP RHOT1 ASGR2 UCKL1 DDX41 EIF2AK3 CNIH1 TNKS2
SRFBP1 CDC42SE1 CEBPZ PITPNB SDC2 ZDHHC7 CD2AP TOP1 MAIP1 IP6K2 WEE1 NUP98 DHX9 SEM1 RNF128 SEPTIN2 HNRNPK PFAS PSMA7 KCNN2 TRIP13 MAPK1IP1L RNF19A HSPA9 ERBIN
